Organism: Homo sapiens
Source: Harmonizome dataset LINCS L1000 CMAP Signatures of Differentially Expressed Genes for Small Molecules
Set type: small molecule perturbation
Association: gene-small molecule associations by differential expression of gene following small molecule perturbation
Measurement: gene expression by L1000 assay

Increased expression (166):
NR4A1, KLF10, RGCC, TNFRSF12A, DUSP1, CHORDC1, EPHX1, IGKV1-5, AKR1C2, GUSBP11, OSER1, SLC1A4, ALDH3A1, PTP4A1, SAT1, TRIB3, TGFBI, WARS1, DNAJB9, HSPA1A, ACE2, JAG1, GCLM, RNF114, LDLR,
ATF3, SQSTM1, KRT13, GARS1, CTH, S100A2, TSC22D3, PDLIM4, IER5, SLC2A3, NFIL3, TUBA4A, HBEGF, ADGRG2, SIK1, COXFA4L2, NPTX2, IL1R2, JUND, AQP3, EPHA2, CADM1, FOSB, CLIC4, ENO2,
IGKV4-1, IGLJ3, CAPN2, KIF5C, DDIT4, KLK6, DDIT3, HSPD1, MARS1, TES, NAMPT, TRIB1, HSPA4L, ASNS, ANXA1, SMURF2, EMP1, DNAJB1, MAP1B, IL6R, UPP1, 1060P11.3, DEFB1, PLAUR, SOX9,
IFRD1, P4HA2, ARHGEF2, SPRED2, ELANE, PSPH, BMP4, HMGCS1, HSPH1, ISG20, CXCL8, PPP1R15A, TUBB2A, ADM, CRYAB, HMOX1, JUN, PHLDA1, CHAC1, FOSL1, MSMO1, UCHL1, IGLV2-23, FOXD1, ABHD4,
NR4A3, RIOK3, GABPB1, MCL1, KLF6, SERPINH1, NIBAN1, RPS4Y1, DENND1B, EIF1AY, ZFAND5, GPM6B, IGL, DUSP5, VEGFA, TXNL4B, GADD45A, HTATIP2, QPCT, GRB10, PCK2, HERPUD1, SERTAD2, PMAIP1, BHLHE40,
DKK1, DDX3Y, CACYBP, ELL2, EIF5, ATF4, SST, HSP90AB1, MAFF, AKR1C1, CDKN1A, FUT1, SLC3A2, DNAJB4, CLU, KLF4, BMP7, ARG2, ZFP36, CGRRF1, GDF15, COL1A1, H2BC8, RHOB, CNOT4,
JMJD6, PIR, BTG3, BEX1, LCN2, WIF1, HSPA6, EGR1, DNAJB2, DUSP4, PLK2, SLC7A11, MAFG, RND3, GATAD1, SFN

Decreased expression (93):
SCNN1A, HNMT, TBC1D9, FARP1, ERBB2, PODXL, PTP4A2, FAP, TRPS1, NR2F1, RAB31, LRRC17, NPY1R, ESR1, SERPINA1, NUP62, IGF1, TIMM9, CDKN1C, TARDBP, NR2F2, PBX1, CCNF, MARCKSL1, TMEM164,
MGLL, VNN1, ASCL1, RGS10, LRIG1, NREP, LDOC1, BASP1, TFF1, HPGD, CA12, MYB, PRKCD, PTGIS, RAP2C, MPPED2, MARCKS, IFI16, TFPI2, RFX5, KRT7, TNFSF10, PLXDC1, GSTM3, TNFSF4,
NFIB, GALNT6, CANT1, CP, KCTD12, CRYBG1, ZNF512B, PRKCA, ERLIN1, GAS1, SPDEF, KHDC4, CDK2AP1, BCHE, EDNRA, BLCAP, SNN, SPON1, BIRC5, ARHGDIB, GNG11, PDZRN3, HOXB6, CXCL10, STS,
PMM2, SLPI, SUB1, PRR15L, TGFB3, FBP1, RBM8A, SULF1, LGALS3BP, RARRES1, RPL31, RIN2, CALM3, GBP1, GREB1, GATA3, PSRC1, POSTN

Gene set: BRD-A40431293_-666_MCF7_6.0_h_10.0_um
